Gene list: NUPR2
Species: Homo sapiens
Database: Harmonizome dataset CM4AI KOLF21J CRISPRi Gene Perturbation Atlas
Description: nuclear protein 2, transcriptional regulator (NCBI Entrez Gene Database, 389493)
Set type: gene perturbation
Association: gene-gene perturbation associations by differential expression of gene A following perturbation of gene B
Measurement: gene expression by RNA-seq

Increased expression (238):
TRIM67, RHOXF2B, COL20A1, IZUMO3, IGFL3, ENTHD1, HEATR9, PLIN1, PRICKLE4, CYP2E1, HES7, FOLR1, SLC22A11, GGT5, KLHL33, OAS2, PCDHA3, ZNF436, DNMT3L, FRMD7, FAM153A, RAET1L, CES1, NCF1, GJA10,
SPDYE11, S100A1, CRYGA, BHMT2, IL2RB, LGALS2, RNF133, TNFSF9, HIC1, TLDC2, PSCA, LRRC10B, PAX8, CACNA1I, TYRP1, SULT1A4, SCNN1G, MYOM3, TNIP3, TRIM74, C11orf87, DEFB124, FXYD2, SPMIP10, KY,
YIPF7, MCHR1, AVPR1B, GPX5, TRAPPC3L, ADGRG3, LDB3, FMO2, PKD2L1, NECTIN4, PLAAT4, OR56B2, KIF1C-AS1, EZHIP, IHO1, STPG3, MEIOSIN, GARIN6, GARIN4, CFAP157, MATCAP2, TBC1D3B, MYPN, CACNG2, S100G,
CCR8, RASAL3, BARHL1, AWAT1, CIMIP2B, ANXA13, TNFRSF19, TNFRSF14, CAPN8, PNPLA1, XKRX, LY6H, KHDC1L, TBX10, GATA2, GATA4, LRRN4CL, HNF1B, SOAT2, PRG4, NXPE1, WFDC11, CYP26B1, CDH17, FNDC9,
EBF3, GPR61, P2RY13, PRF1, GP1BB, APOH, CTSF, DCAF12L2, SMYD1, NCR3, CHIT1, SLC38A8, LRRC25, TSPAN32, KCNK3, DMRT2, FCRLB, WNT7A, ZCCHC12, FBXO47, FIBIN, TBX1, CPA3, NPHS2, FAM177B,
ERICH6B, BPIFB1, MKRN3, KCNV1, CTAGE4, FGG, MAMDC4, ISL2, OR1B1, STMND1, SNTN, LRRC31, CLCNKA, SPNS3, ANGPTL6, IL33, DRC7, SYT8, CHRDL2, OR14A2, SLC17A3, GOLGA8J, GOLGA8M, MAGEC3, NRGN,
ITGAD, APOL5, PLGLB2, ETV3L, PSORS1C1, OR52N1, LMX1A, KCNA5, PLA2G2A, ACKR2, CALML6, FUT7, FADS6, C1orf185, PCDHA11, NDUFA6, CENPW, KLHDC3, DOCK7, VASH2, ATP6V1B2, LRGUK, TRIL, TMEM132A, TIE1,
SERPINE2, TSN, CXXC5, MRM3, DGUOK, PDLIM4, YTHDF2, AATF, LAMA4, TBC1D3L, F11, HSPBAP1, GREM2, CRHR1, PODNL1, GRM6, TMEM117, TRMT11, CYB561D2, PIK3CD, EXOC3, NUP62, KRT7, SEPTIN4, APOOL,
SELENBP1, CLEC11A, MYSM1, ATOH7, MYOT, TEX12, SLC35F1, SMAD5, GDPGP1, CEP83, SPSB2, ZMAT2, CREM, LAPTM4B, MAX, ATP6AP1, CD1D, LRP4, NPIPB2, PCDHB3, STIL, NIBAN1, GPC5, ZNF90, TRMU,
ANKRD10, HPS3, DELE1, SLC9B2, FASN, PTMA, TINCR, SLC18A2, LYSMD3, SLC35C1, PRKCSH, USP35, NFX1

Decreased expression (90):
MFAP4, ZNF492, FAM221B, RAPSN, MMP3, SPINK13, GNRHR, GH2, CLEC14A, OVCH2, SLC10A6, HIGD1B, CMPK2, LOC124900192, CLDN9, SPMAP2L, CFAP206, PCSK1, C2orf72, CTRB1, TRPA1, LRRC71, FAM186A, CFAP47, RASSF5,
THPO, RBP2, STXBP2, ANKRD7, TACC3, EVI2B, USP32, PACSIN1, APBB3, MTIF2, TMEM200C, MTFR1, BAK1, MPV17, BST1, NATD1, BNIP3L, CHRNA9, ANKRD13A, BLOC1S2, SLC47A1, TMEM41A, RPS6KL1, CATSPERD, NR5A2,
FAM222B, FCGBP, KCTD21, ZFP36, CLPSL1, ADH6, ZBTB38, ATR, HADHA, HLA-DRB1, SFR1, RASA4B, EAF2, GNL2, GAK, HDAC10, CERS1, SLC12A4, ORC4, RRP8, MID1IP1, CDKL4, PROM2, PATL2, SOX10,
GLI4, ZNF708, PNPLA6, GSE1, BUB1, TM7SF2, LCORL, LRRC57, MATN4, MACIR, TRUB2, CGGBP1, SUGCT, MCOLN2, RFX2
